# LJP006 HS578T 24H-AZD-8055-0.37

Organism: Homo sapiens
Source: Enrichr library LINCS L1000 Chem Pert
Set type: genes differentially expressed after treatment with a drug or compound
Resource: https://clue.io/

Up-regulated or higher (91):
- ABCG1 (ATP binding cassette subfamily G member 1)
- ADIRF (adipogenesis regulatory factor)
- AMIGO2 (adhesion molecule with Ig like domain 2)
- ANGPTL2 (angiopoietin like 2)
- ANKRD36B (ankyrin repeat domain 36B)
- ANXA4 (annexin A4)
- AREG (amphiregulin)
- ARG1 (arginase 1)
- ASPN (asporin)
- ASS1 (argininosuccinate synthase 1)
- AZU1 (azurocidin 1)
- CAMK2N1 (calcium/calmodulin dependent protein kinase II inhibitor 1)
- CCN2 (cellular communication network factor 2)
- CCND1 (cyclin D1)
- CD8A (CD8 subunit alpha)
- CDC25B (cell division cycle 25B)
- CDK19 (cyclin dependent kinase 19)
- CHI3L1 (chitinase 3 like 1)
- CIRBP (cold inducible RNA binding protein)
- CLC (Charcot-Leyden crystal galectin)
- CLEC2B (C-type lectin domain family 2 member B)
- COL6A1 (collagen type VI alpha 1 chain)
- CRABP1 (cellular retinoic acid binding protein 1)
- DARS1 (aspartyl-tRNA synthetase 1)
- DEFA4 (defensin alpha 4)
- DKK1 (dickkopf Wnt signaling pathway inhibitor 1)
- DSP (desmoplakin)
- EMP1 (epithelial membrane protein 1)
- F13A1 (coagulation factor XIII A chain)
- F2R (coagulation factor II thrombin receptor)
- F2RL1 (F2R like trypsin receptor 1)
- FABP4 (fatty acid binding protein 4)
- FOXD1 (forkhead box D1)
- FXR1 (FMR1 autosomal homolog 1)
- GLG1 (golgi glycoprotein 1)
- GNAI1 (G protein subunit alpha i1)
- GPR37 (G protein-coupled receptor 37)
- GPRC5B (G protein-coupled receptor class C group 5 member B)
- H2BC12 (H2B clustered histone 12)
- HDAC6 (histone deacetylase 6)
- HMGA2 (high mobility group AT-hook 2)
- HPGD (15-hydroxyprostaglandin dehydrogenase)
- HSD17B2 (hydroxysteroid 17-beta dehydrogenase 2)
- HSPA2 (heat shock protein family A (Hsp70) member 2)
- IRF6 (interferon regulatory factor 6)
- IRS1 (insulin receptor substrate 1)
- IRS2 (insulin receptor substrate 2)
- ITGBL1 (integrin subunit beta like 1)
- ITPR3 (inositol 1,4,5-trisphosphate receptor type 3)
- JAG1 (jagged canonical Notch ligand 1)
- KIZ (kizuna centrosomal protein)
- KLF11 (KLF transcription factor 11)
- KLF7 (KLF transcription factor 7)
- KLHL24 (kelch like family member 24)
- KRT23 (keratin 23)
- LAMC2 (laminin subunit gamma 2)
- LOC100272216
- MFGE8 (milk fat globule EGF and factor V/VIII domain containing)
- MTSS1 (MTSS I-BAR domain containing 1)
- MXRA7 (matrix remodeling associated 7)
- N4BP2L1 (NEDD4 binding protein 2 like 1)
- NID1 (nidogen 1)
- NINJ2 (ninjurin 2)
- NPC1 (NPC intracellular cholesterol transporter 1)
- NPDC1 (neural proliferation, differentiation and control 1)
- NPTX2 (neuronal pentraxin 2)
- NT5E (5'-nucleotidase ecto)
- OPTN (optineurin)
- PDE2A (phosphodiesterase 2A)
- PERP (p53 apoptosis effector related to PMP22)
- PILRB (paired immunoglobin like type 2 receptor beta)
- PLXNA1 (plexin A1)
- PRKAG2 (protein kinase AMP-activated non-catalytic subunit gamma 2)
- PTPRO (protein tyrosine phosphatase receptor type O)
- RORA (RAR related orphan receptor A)
- S100A12 (S100 calcium binding protein A12)
- SLC38A1 (solute carrier family 38 member 1)
- SPON2 (spondin 2)
- SYNE3 (spectrin repeat containing nuclear envelope family member 3)
- TFPI (tissue factor pathway inhibitor)
- TIMP3 (TIMP metallopeptidase inhibitor 3)
- TPP1 (tripeptidyl peptidase 1)
- TPR (translocated promoter region, nuclear basket protein)
- TUBB2A (tubulin beta 2A class IIa)
- UBXN4 (UBX domain protein 4)
- ULK1 (unc-51 like autophagy activating kinase 1)
- WDR13 (WD repeat domain 13)
- ZBTB16 (zinc finger and BTB domain containing 16)
- ZNF277 (zinc finger protein 277)
- ZNF292 (zinc finger protein 292)
- ZNF91 (zinc finger protein 91)

Down-regulated or lower (80):
ABCD3, BNIP3, BST2, CD320, CDC6, CDK2, CLU, CTSZ, CYB5A, DDIT4, DHCR24, EIF4EBP1, EIF5A, EMP3, ERBB2, FEN1, FKBP14, GALE, GATM, HK2, HMGCS1, ICMT, IDH1, IFI44L, IFITM2,
KCNJ16, KIAA0485, KRT7, LAPTM4B, LGALS3BP, LRRC59, LSM4, LYZ, MAP7, MARS1, MATN2, MCM3, MCM5, MSMB, MSMO1, MTHFD2, MYCBP, NME1, NME4, OPN3, PCCB, PCLAF, PCNA, PEX11A, PGAM1,
PGK1, PHGDH, PLAC8, PLOD2, PLXNC1, PPP1R3C, PSMB8, RARRES1, RFC2, RGS1, RPN2, SCD, SEC22B, SEL1L3, SLC16A3, SLC1A4, SLC7A5, SLPI, SNAP25, SNRNP25, SPP1, SQLE, TACSTD2, TFRC, TMEM47,
TNFSF10, TYMS, WFDC2, YARS1, YWHAE
